Organism: Homo sapiens
Source: Harmonizome dataset CMAP Signatures of Differentially Expressed Genes for Small Molecules
Set type: small molecule perturbation
Association: gene-small molecule associations by differential expression of gene following small molecule perturbation
Measurement: gene expression by microarray

Increased expression (99):
- ALPG (alkaline phosphatase, germ cell)
- ANP32A-IT1 (ANP32A intronic transcript 1)
- ARHGAP28 (Rho GTPase activating protein 28)
- ARHGAP35 (Rho GTPase activating protein 35)
- ATP6V0E1 (ATPase H+ transporting V0 subunit e1)
- BAZ2A (bromodomain adjacent to zinc finger domain 2A)
- BCL2L10 (BCL2 like 10)
- BCL2L11 (BCL2 like 11)
- BMP1 (bone morphogenetic protein 1)
- CACYBP (calcyclin binding protein)
- CADM4 (cell adhesion molecule 4)
- CAMK2A (calcium/calmodulin dependent protein kinase II alpha)
- CASP1 (caspase 1)
- CC2D1A (coiled-coil and C2 domain containing 1A)
- CES2 (carboxylesterase 2)
- CLDN11 (claudin 11)
- DHRS9 (dehydrogenase/reductase 9)
- DIO3 (iodothyronine deiodinase 3)
- DNAI4 (dynein axonemal intermediate chain 4)
- DOHH (deoxyhypusine hydroxylase)
- DPP4 (dipeptidyl peptidase 4)
- DRD2 (dopamine receptor D2)
- DZIP1 (DAZ interacting zinc finger protein 1)
- EFNA3 (ephrin A3)
- ETS1 (ETS proto-oncogene 1, transcription factor)
- ETV1 (ETS variant transcription factor 1)
- EWSR1 (EWS RNA binding protein 1)
- FBRS (fibrosin)
- FBXL15 (F-box and leucine rich repeat protein 15)
- FGF5 (fibroblast growth factor 5)
- FRMPD1 (FERM and PDZ domain containing 1)
- FYB1 (FYN binding protein 1)
- GPR135 (G protein-coupled receptor 135)
- GPR137 (G protein-coupled receptor 137)
- GREB1L (GREB1 like retinoic acid receptor coactivator)
- GULP1 (GULP PTB domain containing engulfment adaptor 1)
- H3C11 (H3 clustered histone 11)
- HOXC4 (homeobox C4)
- IGHMBP2 (immunoglobulin mu DNA binding protein 2)
- IGL (immunoglobulin lambda locus)
- IL17RA (interleukin 17 receptor A)
- IL32 (interleukin 32)
- IL33R (interleukin 33 receptor)
- IQSEC2 (IQ motif and Sec7 domain ArfGEF 2)
- KIFC3 (kinesin family member C3)
- KRT17 (keratin 17)
- LILRB2 (leukocyte immunoglobulin like receptor B2)
- LIN7B (lin-7 cell polarity scaffold B)
- ME3 (malic enzyme 3)
- MGAT3 (beta-1,4-mannosyl-glycoprotein 4-beta-N-acetylglucosaminyltransferase)
- MT1M (metallothionein 1M)
- MYCL (MYCL proto-oncogene, bHLH transcription factor)
- MYL4 (myosin light chain 4)
- NDUFB7 (NADH:ubiquinone oxidoreductase subunit B7)
- NEK9 (NIMA related kinase 9)
- NF1 (neurofibromin 1)
- NR4A2 (nuclear receptor subfamily 4 group A member 2)
- PANK3 (pantothenate kinase 3)
- PCYT2 (phosphate cytidylyltransferase 2, ethanolamine)
- PDGFA (platelet derived growth factor subunit A)
- PDGFB (platelet derived growth factor subunit B)
- PDS5A (PDS5 cohesin associated factor A)
- PLCG1 (phospholipase C gamma 1)
- PLXNA3 (plexin A3)
- POMT2 (protein O-mannosyltransferase 2)
- PVT1 (Pvt1 oncogene)
- RAD52 (RAD52 DNA repair protein)
- RAP1GAP (RAP1 GTPase activating protein)
- RBM34 (RNA binding motif protein 34)
- RBM48 (RNA binding motif protein 48)
- RBMS2 (RNA binding motif single stranded interacting protein 2)
- RECQL5 (RecQ like helicase 5)
- RHOT2 (ras homolog family member T2)
- RPS3A (ribosomal protein S3A)
- S1PR1 (sphingosine-1-phosphate receptor 1)
- SARS2 (seryl-tRNA synthetase 2, mitochondrial)
- SCNN1A (sodium channel epithelial 1 subunit alpha)
- SH2D2A (SH2 domain containing 2A)
- SLC12A4 (solute carrier family 12 member 4)
- SLC2A5 (solute carrier family 2 member 5)
- SLC35C1 (solute carrier family 35 member C1)
- SLC4A4 (solute carrier family 4 member 4)
- SMC1A (structural maintenance of chromosomes 1A)
- SP1 (Sp1 transcription factor)
- SPIDR (scaffold protein involved in DNA repair)
- SPOCK3 (SPARC (osteonectin), cwcv and kazal like domains proteoglycan 3)
- SPTAN1 (spectrin alpha, non-erythrocytic 1)
- TAF6L (TATA-box binding protein associated factor 6 like)
- TBC1D8B (TBC1 domain family member 8B)
- TNK1 (tyrosine kinase non receptor 1)
- TRAPPC13 (trafficking protein particle complex subunit 13)
- TSPAN8 (tetraspanin 8)
- TTC12 (tetratricopeptide repeat domain 12)
- TUBA3C (tubulin alpha 3c)
- VPS33A (VPS33A core subunit of CORVET and HOPS complexes)
- WT1 (WT1 transcription factor)
- ZNF222 (zinc finger protein 222)
- ZNF592 (zinc finger protein 592)
- ZNF701 (zinc finger protein 701)

Decreased expression (98):
LMO7, SCN1B, CLEC10A, ABCB8, SPAG4, ERAP2, USP5, PPP2R3B, CPED1, ARHGEF26, NT5M, SLC30A1, ZNF510, NFKBIE, USP27X, NPDC1, ASCC3, H2AC17, IGFBP2, MED22, SCG5, NBEA, EN2, GALK1, SNX15,
ELSPBP1, ZNF408, ZBTB14, CAPN15, MYL5, HINFP, SCAI, DIXDC1, CDK3, MRPL44, SETBP1, ADAMTS3, KHDRBS2, ABHD17B, SEC61A2, ACVR2B, RBM47, ENTPD3, OSGEPL1, ITPKC, LMBR1L, PTK6, NINL, ZNF273, MOB3B,
CDON, ZNF253, NINJ1, EDEM1, EXOC3, GOLGA1, INF2, MICAL1, ERN2, S100A3, H2AC13, ZMAT5, MAP9, GLDC, MAGEA6, AKR1B1, IPO8, DNMBP, MANBA, FZD3, CTSK, IREB2, EAF2, ALDH2, BAG4,
CLEC2B, ZNF671, TPRA1, KRT15, STIM1, ZNF468, CBX7, GTF2I, MVP, GRWD1, TMC7, CCNO, TMEM212, ZDHHC11, CHM, RNF2, NCS1, BRAF, KIAA0513, TUT1, CCT6B, ANG, MCM9

Gene set: cefamandole-7394
